Zomepirac-11 mg/kg in Saline-Rat-Liver-0.25d
Rattus norvegicus, Enrichr library DrugMatrix

Set type: genes differentially expressed in rat or human cells and tissues after a compound
Resource: https://ntp.niehs.nih.gov/drugmatrix/

Up-regulated or higher (265):
Slc38a2, Vmp1, C1s, Usp38, Pnpla2, Tprg1l, Akr1a1, Pnp, C4bpb, Abcb11, Pon2, Cyp7a1, F10, C1qc, Dlc1, Tln1, Rnf19a, Pan3, Fgb, Gda, Rmnd5a, Aadat, Stt3b, Clta, Ndel1,
Atp6ap2, Stk38, Selenop, Stap2, Tgoln2, Agt, Cops9, Fads1, Pfkfb1, Tns1, RGD1564906, Xylb, Npc2, Apoa5, RGD1565889, Golga4, Ltbp4, Nipsnap3a, Msmo1, Pianp, Ppp2r5e, Dab2ip, Pyroxd2, Cyp3a23-3a1, Mrps35,
Taldo1, F5, Ftcd, Ndufs6, Pxmp2, Cyp8b1, Spcs3, Smpdl3a, Hadh, Cdv3l1, Slco2b1, Diaph1, Dhtkd1, Ephx1, Etfb, Osbpl9, Serpina3n, Crot, Prdx1, Cept1, Retreg1, Reep6, Prkd3, Bkgd, Ip6k1,
C17h6orf62-ps1, Eif4g2, C3, Sult2a1, Cpt1a, Adhfe1, Alas2, Papss2, Mtarc2, Fmo1, Nr1d2, Otc, Fth1, Pold4, Nr0b2, Cyp4f6, Serpina11, Gc, Tob2, Akr7a3, Glul, Cert1, Icam1, Ninj1, Cpeb4,
Cd14, Ppif, Scp2, Nrbp2, Srd5a2, Ccl22, Vdac2, Qki, Pck1, Gys2, Pon1, Akap4, UGT1A6, Nt5e, Fabp1, Kdelr2, Abcc6, Ebp, Irf2bpl, Nit2, Stradb, Myadm, Slc37a4, Uso1, Mpnd,
Lrpprc, Fmo3, Vtn, Plbd2, Mxd4, Cyb5a, Zfand6, Lcat, Hspa8, Lyve1, Cpn1, Cxxc5, Smim14, Tmt1a, Apcs, Ang, Gstt3, Cyp2e1, Cfi, Usp2, Mrfap1, Pts, Bri3, Fmo5, A2m,
Cyp3a18, Rps7-ps20, Urah, Os9, Slc25a3, Copa, Pcbp1, Ugdh, Eif5, Pbld1, Tmem150a, Ankrd46, Cdh17, Cyp2c11, Sc5d, Zfp638, Erlin1, Hmgb1, Slc22a18, Cyp1a2, Larp4b, Itih3, Abhd14b, Pgk1, Lipc,
C1qbp, Wbp2, Tspan12, Ahcy, LOC366772, Hspa5, Myh9, Ak3, Rpl29, Acox1, Proc, Snx5, Tmed9, Cp, Stat3, Masp1, Psmd2, Slc22a1, Slc19a2, Prodh1, Hsd17b2, C13h1orf115, Lrp11, Marchf6, Tcp1,
Rida, Uqcrc2, Rpl35a, Gch1, LOC679725, Gne, Rps3a, Serpind1, Fabp7, Furin, As3mt, Gdf15, Arg1, Herpud1, Serping1, Hsd17b10, Hadhb, Oaf, Ccdc47, Chpt1, Ldha, Mtss1, Dclre1a, Psmb4, Maob,
Stat2, Serp1, Immt, Sec11a, Hacl1, Acta2, Dsp, Il6r, Ivns1abp, Itih4, Wbp1l, Adh1c, Stard10, Hrg, Dgat2, Ptgr1, Serpina3m, Cox5a, Gamt, Slc10a1, Glod5, Nedd4, Inmt, Enc1, Smpd1,
Fam111a, Rack1, Nsdhl, Popdc2, C1qa, Nherf1, Hmgcr, Cideb, Ca5a, Upb1, Sult1a1, Vegfa, Pah, Chpf, Myo1b

Down-regulated or lower (335):
Abat, Acaa1b, Acadl, Acads, Acly, Acsl1, Acsl4, Actl6a, Adipor2, Adtrp, Aif1, Akr1c3, Alb, Amacr, Anapc11, Anp32a, Aph1a, Apoa1, Apoa2, Apoc1, Apoe, Araf, Arf5, Arhgef19, Arl1,
Arl6ip5, Tat, Atp5f1d, Atp5mc2, Atp5mc3, Atp5mf, Atp5pb, Atp5po, Atp6v0b, Baat, Babam2, Bcap31, Bckdhb, Bola1, Bsg, Btf3, C18h18orf32, C1h11orf58, C4bpa, C9, Ca3, Camk1, Cavin3, Cbr4, Ccl6,
Ccz1, Cd302, Cd74, Cdc42, Cdc50a, Cdh1, Cdo1, Cebpa, Ces1c, CES5, Churc1, Cib1, Cib2, Clec4f, Clpp, Clpx, Clybl, Cmc1, Commd6, Cope, Cox14, Cox7a2l, Cox7b, Crb3, Creg1,
Crem, Csad, Csde1, Cstb, Cxcl9, Cycs, Cyp2a2, Cyp2c22, Cyp2c6, Ddx6, Dhrs3, Dnajc15, Dnajc3, Uox, Dnpep, Dstn, Echdc2, Echs1, Eci3, Eef1b2, Eif2s1, Eif2s2, Eif3g, Eif4a1, Emc10,
Erp29, Fahd2a, Fasn, Fbp1, Fbxo9, Fcgrt, Fkbp11, Fmc1, G0s2, G6pc1, Gadd45gip1, Gbe1, Gckr, Gjb1, Gls2, Glyatl2, Gnb1, Gnmt, Grpel1, Gsta2, Gsta3, Gstp1, H1f0, Haao, Hacd2,
Hao2, Hmga2, Hoga1, Hpn, HSD3B, Hsd3b7, Hspb8, Hspe1, Iah1, Ibsp, Isca2, Itm2c, Ivd, Kansl1l, Kcna2, Khk, Klf9, Kynu, Lias, LOC120101643, Lsr, Ltap1, Macrod1, Manf, Map2k5,
Masp2, Mat1a, Mbl1, Mgmt, Mgst1, Mif, Mpc1, Mrpl15, Mrpl16, Mrpl28, Mrpl32, Mrpl43, Mrpl45, Mrpl9, Mrps24, Mrps25, Mrps7, Msrb1, Mst1, Mterf4, Myd88, Naxd, Naxe, Ncl-ps1, Ndufb10,
Ndufb11, Ndufb5, Ndufb7, Ndufb8, Nedd8, Nfe2l2, Nit1, Nlgn2, Nme2, Nme3, Nr1h4, Nrep, Nsa2, Nubp1, Nudt14, Nudt16l1, Oas1k, Ostf1, P4hb, Pabir1, Pacc1, Pcca, Pcyt2, Pdcd6ip, Pdia3,
Pdia4, Pdia5, Pecr, Pemt, Pfdn1, Pfdn5, Pgcka1, Pgls, Pgrmc1, Phb2, Phpt1, Pigr, Pip4p1, Pitpnb, Pklr, Plg, Polr2i, Ppie, Ppp1ca, Ppp2r1b, Prdx2, Prdx4, Prelid1, Prodh2, Psma4,
Psma5, Psma6, Psmb2, Psmb3, Psmb7, Psmb9, Psmc1, Psmc2, Psmd13, Psme1, Psmg1, Pttg1ip, Puf60, Rab11a, Rab38, Ran, Rarres2, Rbbp7, Rbis, Rbm25l1, Rbp1, Rcbtb2, Retsat, RGD1561181, RGD1565157,
Rnaset2, Rnf139, Rnh1, Rnls, Rpl10, Rpl10a, Rpl23, Rpl32, Rpl39, Rpl6, Rps10, Rps11, Rps15, Rps17, Rps19, Rps20, Rps6, RT1-Da, S100a16, Samm50, Sar1b, Sars1, Sdf2l1, Sdhb, Sds,
Selenof, Selenow, Serpina10, Serpina3c, Sert1, Shmt2, Sigmar1, Slc22a7, Slc25a10, Slc25a20, Slc38a3, Slc7a9, Smad5, Snw1, Sod1, Sparc, Spp2, Srrm2, St3gal6, Stac3, Sub1, SULT1C1, Sult1e1, Swi5, Tbca,
Timm10, Timm13, Timm23, Timm8a1, Tm4sf4, Tmed7, Tmem126a, Tmem14c, Tmem176a, Tmem205, Tmem223, Tmem256, Tmem50a, Tnfrsf9, Tpt1, Trap1, Tsku, Tst, Tuba1b, Txn1, Txndc12, Tyrobp, Ube2l6, Ubl4a, Ufsp2,
Ugp2, Unc50, Uqcc2, Uqcrh, Use1, Uxt, Washc3, Yipf1, Yrdc, Zfp36l1
